Organism: Homo sapiens
Source: Enrichr library LINCS L1000 Chem Pert
Set type: genes differentially expressed after treatment with a drug or compound
Resource: https://clue.io/

Up-regulated or higher (165):
SMARCD3, IGFBP5, ALDH1A1, TNFSF10, LUM, PBXIP1, ALDH6A1, FLRT2, CFB, ACKR3, TPD52L1, LMOD1, EPHX1, HBP1, HLA-DMA, SCGB1D2, KAT2B, ST6GALNAC2, CITED2, CD59, ORAI3, PROM1, NOTCH2NLA, PBX1, GAS1,
THBS2, DDX17, LXN, CCN3, PLAAT4, SORBS1, JUP, H2BC5, FAXDC2, FEZ1, SERPINF1, COL21A1, SOX2, SCNN1A, VTCN1, PDGFD, PRAF2, PNRC1, STON1, GPM6B, BST2, BTG2, KLHL24, RBP1, SYBU,
CFLAR, WIPI1, RSRP1, KRT19, NUPR1, LTBP3, SOX10, TM7SF2, GLUL, BTBD3, C1RL, GJA1, PRUNE2, NCAM1, MAF, JUN, SSPN, HCFC1R1, ASPN, PIR, DCT, ACTG2, SGCE, NEU1, MXRA5,
LOC100272216, TRIM2, TRPS1, NRN1, EFEMP2, H1-2, PYCARD, RARRES1, APOD, PCBP2, WFDC2, SCGB2A2, LIMK2, TRIM22, PRSS23, SELENBP1, ISYNA1, ST6GAL1, ALDH3A2, SH3BGRL, MAGED2, GSTA4, POSTN, ATP1A2, AHNAK2,
SPATA20, CTSA, KRT23, HLA-E, PDCD4, EFNA1, ADD3, SCGB2A1, CRYAB, ABLIM1, ID4, C1R, CDH19, ERBB2, SELENOP, GOLGA8B, PDGFC, FCGBP, MEIS1, RGS1, MEF2C, VGLL4, BEX1, H2AC6, MVP,
EPB41L1, CD200, IFI6, CP, PIK3R1, GSN, MATN2, C3, UCP2, TF, PPIC, MYL9, ATF3, NSG1, ANXA4, HMGCR, TPP1, PLEKHB1, BBS1, POLD4, AQP1, YPEL5, SULT1A1, PLP1, ZMYND8,
MUC1, SCRG1, NRCAM, MINDY1, DECR1, GBP2, SPTSSA, CAPN1, SULT1A2, NEAT1, METRN, TFPI, SLC35E2B, SLC26A2, EPHA3

Down-regulated or lower (127):
ACOT7 ANP32E AURKA AURKB BRCA1 CCDC86 CCNA2 CCNB2 CD24 CDC25A CDC45 CDC6 CDCA4 CDK1 CDK2 CEMIP2 CENPU CEP55 CHORDC1 CST1 CSTA CYCS DDX21 DKK1 DTL
DUSP4 DUSP6 EFHD2 EGR1 EIF4E EIF4EBP1 ENC1 ENO1 EPHA2 EPHB2 ETV1 EXO1 FABP5 FBP1 FCN1 FEN1 FOSL1 GAL GALNT14 GDF15 GEM GEMIN4 GINS2 GPER1 GPRC5A
GTSE1 HBEGF HJURP HMGA2 HSP90AA1 HSPA8 HSPH1 IER3 IGFBP3 INHBA ITGB5 KIF14 KRT18 LMNB2 MAD2L1 MCM10 MCM2 MCM4 MCM5 MCM7 MELK MKI67 MMP9 MNDA MTHFD1
MTHFD2 MYBL1 MYBL2 NCAPG NETO2 NOLC1 NPRL2 ODC1 P2RX5 PAICS PARP2 PBK PDLIM5 PHLDA1 PHLDA2 PLAUR PLBD1 PLEK2 PMAIP1 PNP POLE2 PPAT RAD51 RAD51AP1 RFC2
RFWD3 RRM2 S100A9 SHCBP1 SLC20A1 SLCO4A1 SMC4 SNRPB SPRR3 SPRY2 SPRY4 SRSF7 STC1 STX1A TACSTD2 TARP TCL1A TGM2 TIPIN TLR4 TMEM97 TMPO TRBC1 TRIP13 UAP1
WDHD1 ZWINT

Gene set: LJP005 A375 24H-PD-184352-0.12
